Gene set: GSK3_INHIBITION_GDS4043_459_human_MLL leukemia cells
Species: Homo sapiens
Database: Harmonizome dataset GEO Signatures of Differentially Expressed Genes for Gene Perturbations
Study: GDS4043
Link: http://www.ncbi.nlm.nih.gov/geo/query/acc.cgi?acc=GDS4043
Set type: gene perturbation
Association: gene-gene associations by differential expression of gene A following perturbation of gene B
Measurement: gene expression by microarray

Increased expression (247):
RASAL2, ABCA7, RFC1, GPAT3, ZNF404, SLC17A5, ANO5, KCNE3, ID3, KRTAP19-2, ALMS1P1, PRCP, OR56A1, R3HDM2, SIGLEC6, CBFA2T3, BMPR2, TCAIM, TMEM141, PARP15, CSF3R, CRYBG1, PRDM1, SLX4IP, TMBIM1,
PLEKHA7, SLC8A1, SESN3, DNAJC28, ERV3-1, SIAE, SNX21, SLC37A2, ATP10D, NLRC4, GFRA2, VIT, POLR1HASP, OSBPL6, KATNAL2, ITGB7, ZFY, STAT2, TMEM121, ST14, TPTE2, RNU105C, CD84, TRIM50, ZMAT1,
HSD17B14, MYL5, MAP4K1, ABCC2, CSPG4P5, PSD3, PROC, TPSD1, ACSL4, SSBP2, CMTR2, NPTN, ACTRT3, PLD1, UBE3D, WDR81, CACNA1E, LOC401286, CD68, ITPKB, EPB41L4A-AS1, AMZ2P1, IL11, GBA1LP, NAIP,
FLJ37786, LETMD1, NEU2, CTSS, ZNF846, NRAP, OR52I2, SEC31B, CCDC146, FLJ30679, TIGD5, PARP9, TMEM132E-DT, GPR65, DNASE2, SNCB, PSG2, COL17A1, IL10RA, OTULINL, PAPSS1, NPY5R, LPAR2, ZNF324, DSCAML1,
RUSC2, TAP2, SYCP2L, ADGRE4P, WASF3, LOC100131860, CSTA, PSMC6, ACSF2, LOC100128288, BBS10, FOXO1, COBL, CARF, EVI2B, SLC35D2, RIPOR3, PDHX, KRT77, GDF7, IL18, ADCY10P1, ARPC2, SORL1, NOBOX,
GM2A, RNF183, STXBP1, L3MBTL4, XAF1, ABAT, GPC1, UBA6, SHROOM1, FBN2, GPR141, PTPN22, CAMK4, ARSJ, PRSS12, KLHL35, LDOC1, ZNF581, BTN2A2, CHD2, LOC729173, CD37, TMEM181, TNFSF13B, GLYCTK,
PKP2, GBGT1, SAT1, MAGEA4, ZNF321P, KDM5A, BLNK, OSGIN1, IGF1, DAPP1, MCOLN2, ACTL7B, LZTS1, TMEM62, NGRN, RASL10B, PSME1, FXYD6, ZC3H6, TMEM258, SPATA31E1, LY86, ARRDC3, CARM1, VSIG2,
ZNF681, LOC100509814, SCARB2, EIF2AK1, NSG2, RPL34-DT, SENP7, ZBTB32, ZNF407-AS1, FOXP1, SLC7A11, UBC, ZNF366, RNF41, FYB1, FBXO16, GPBP1L1, LINC00324, LHFPL7, PHLDB1, HSF1, MR1, IPCEF1, CYP3A43, CHRM1,
NEU1, MANBA, BBS2, JAML, FRRS1, PPP1R14C, SLC38A6, SNORD116-1, TXK, ASAH1, CD48, RNF130, TLR6, MIR7-2, ZMAT3, SLC46A3, SNORA70F, FGD2, GIMAP2, NHSL2, ZAR1, KRCC1, NCF2, TMPRSS13, PLPP1,
SAMD9L, ST8SIA6, CRHR1, DST, IGDCC3, MLN, MYOM1, SIRPB2, PIP4P2, SGCB, CRAMP1, ANKRD20A8P, SYNPR, CD36, TRPV4, IFIH1, NETO1, FIG4, TEX19, LINC00527, ZNF648, TEKT2

Decreased expression (226):
ADARB2 AKR1C2 ALOX12 ALPK3 ANKRD18DP ANKRD28 ARHGAP21 ARHGAP44 ARID1A ARID2 ARID5B ATP13A5 B4GALNT2 BEND2 BRD7P3 CALU CARD16 CATSPERT CCDC196 CCNA2 CCNE2 CCNJ CCPG1 CD274 CD7
CDC25A CDC42EP3 CDC45 CDC6 CDH1 CDNF CELF3 CENPK CHAF1B CHMP4B CHRNA5 CLSPN CNOT7 COL8A1 COPS4 COQ2 COQ8A CSMD1 CYP11B1 CYTIP DCAF16 DERL3 DHCR7 DLL1 DMBT1L1
DNAAF4 DPH2 DRG2 DTL DUSP6 EEFSEC EGR1 EIF6 EMP2 ENAH ERN2 ERO1A ETV4 ETV5 EVPL EXO1 EXOSC5 FAM228A FAM32A FBXL14 FEN1 FGF14 FGF18 FOS GABRA3
GATD1 GINS2 GINS3 GK GMNN GPR84 GPT2 GRIN2A GRM2 H2AC4 H3C12 H4C14 H4C15 H4C7 HERPUD1 HNRNPCL2 HPDL HRG HSPA1A HSPA4L IL1RAP IL3RA IMMT INSIG1 ISYNA1
ITGA6 ITGB5 KCNN4 KIF5C KLRC4-KLRK1 LDLR LINC00328 LINC00575 LOC100130370 LOC100130876 LOC654342 LY6E LYZL1 LZTFL1 MACC1 MAD2L1 MAP7D2 MCM10 MCM5 MCM6 MCM7 MIR185 MIR221 MOCOS MRTO4
MYC MYH1 MYO19 N4BP3 NCS1 NEK8 NRIP2 NSMCE1 NTNG2 OPRK1 OR4A5 OR5D13 OR6C4 OSGEP OSR1 PALS2 PCTP PDCD4 PDE6G PIH1D1 PIM1 PIM2 PLEKHA6 PLXNA1 POLR3D
PRDX5 PRICKLE2 PSMC3IP PTGDS RAD51 RAD51AP1 RAD9A RAI1 RANBP1 RASGRP2 RBM39 RHBDL3 RLF RNF222 RNF6 RPS6KA5 RTKN SDF2L1 SEL1L3 SEMG1 SLC26A5 SLC27A2 SLC2A1 SLC2A5 SLC38A5
SLC39A14 SLC39A6 SLC6A7 SLC7A5 SLC9A3 SLCO1B1 SLCO4A1 SNORA70C SNORD14C SNORD14E SOAT2 SPATA31J1 SPIN4 SQLE ST8SIA4 STXBP5L SURF1 SYT2 TCHH TCTN2 TDRKH TENT5C TFB2M TFDP2 TFRC
TLR2 TM4SF5 TMEM123 TMEM53 TNF TRIML1 UBALD2 UBE2T UCHL3 UCN3 UNG UTS2 VKORC1 VMAC WARS2 WDR48 WT1 XRN2 ZMAT4 ZNF235 ZNF367 ZNF576 ZNF599 ZNF678 ZNF726
ZNF829
